# CPC006 A673 6H-6-diazo-5-oxo-l-norleucine-40.0

Organism: Homo sapiens
Source: Enrichr library LINCS L1000 Chem Pert
Set type: genes differentially expressed after treatment with a drug or compound
Resource: https://clue.io/

Up-regulated or higher (75):
- AAK1 (AP2 associated kinase 1)
- ABHD2 (abhydrolase domain containing 2, acylglycerol lipase)
- ACAT1 (acetyl-CoA acetyltransferase 1)
- ACTB (actin beta)
- ALPK1 (alpha kinase 1)
- AMPD2 (adenosine monophosphate deaminase 2)
- ANAPC5 (anaphase promoting complex subunit 5)
- ANGPT2 (angiopoietin 2)
- AOX1 (aldehyde oxidase 1)
- ARID4B (AT-rich interaction domain 4B)
- ASXL2 (ASXL transcriptional regulator 2)
- ATG9A (autophagy related 9A)
- ATP2B2 (ATPase plasma membrane Ca2+ transporting 2)
- ATP6V0C (ATPase H+ transporting V0 subunit c)
- CAPZA2 (capping actin protein of muscle Z-line subunit alpha 2)
- CBLB (Cbl proto-oncogene B)
- CCDC81 (coiled-coil domain containing 81)
- CCHCR1 (coiled-coil alpha-helical rod protein 1)
- CD86 (CD86 molecule)
- CDC27 (cell division cycle 27)
- CDC40 (cell division cycle 40)
- CDK10 (cyclin dependent kinase 10)
- CDK16 (cyclin dependent kinase 16)
- CDK7 (cyclin dependent kinase 7)
- CDO1 (cysteine dioxygenase type 1)
- CDT1 (chromatin licensing and DNA replication factor 1)
- CGGBP1 (CGG triplet repeat binding protein 1)
- COL11A1 (collagen type XI alpha 1 chain)
- CREB3L1 (cAMP responsive element binding protein 3 like 1)
- CSNK2A1 (casein kinase 2 alpha 1)
- DBP (D-box binding PAR bZIP transcription factor)
- DICER1 (dicer 1, ribonuclease III)
- DNAI2 (dynein axonemal intermediate chain 2)
- DNASE1L1 (deoxyribonuclease 1 like 1)
- DNTTIP2 (deoxynucleotidyltransferase terminal interacting protein 2)
- EIF4B (eukaryotic translation initiation factor 4B)
- ERAP1 (endoplasmic reticulum aminopeptidase 1)
- ESR1 (estrogen receptor 1)
- ETF1 (eukaryotic translation termination factor 1)
- FOXN1 (forkhead box N1)
- GAPDH (glyceraldehyde-3-phosphate dehydrogenase)
- GART (phosphoribosylglycinamide formyltransferase, phosphoribosylglycinamide synthetase, phosphoribosylaminoimidazole synthetase)
- GBE1 (1,4-alpha-glucan branching enzyme 1)
- GGT1 (gamma-glutamyltransferase 1)
- GTSE1 (G2 and S-phase expressed 1)
- GYS1 (glycogen synthase 1)
- HEBP1 (heme binding protein 1)
- HLF (HLF transcription factor, PAR bZIP family member)
- HLTF (helicase like transcription factor)
- IQSEC3 (IQ motif and Sec7 domain ArfGEF 3)
- IRF5 (interferon regulatory factor 5)
- ITSN2 (intersectin 2)
- KCND3 (potassium voltage-gated channel subfamily D member 3)
- KLF3-AS1 (KLF3 antisense RNA 1)
- LHCGR (luteinizing hormone/choriogonadotropin receptor)
- LOC100508797
- LST1 (leukocyte specific transcript 1)
- OGFOD2 (2-oxoglutarate and iron dependent oxygenase domain containing 2)
- OPLAH (5-oxoprolinase, ATP-hydrolysing)
- OR7A5 (olfactory receptor family 7 subfamily A member 5)
- PGGT1B (protein geranylgeranyltransferase type I subunit beta)
- PPP1R14B (protein phosphatase 1 regulatory inhibitor subunit 14B)
- PSD4 (pleckstrin and Sec7 domain containing 4)
- PTMA (prothymosin alpha)
- PTPN6 (protein tyrosine phosphatase non-receptor type 6)
- PTPRF (protein tyrosine phosphatase receptor type F)
- RBMX (RNA binding motif protein X-linked)
- SMYD3 (SET and MYND domain containing 3)
- SNHG20 (small nucleolar RNA host gene 20)
- STX1A (syntaxin 1A)
- TIMELESS (timeless circadian regulator)
- TM9SF3 (transmembrane 9 superfamily member 3)
- TMEM132A (transmembrane protein 132A)
- ZDHHC6 (zDHHC palmitoyltransferase 6)
- ZKSCAN5 (zinc finger with KRAB and SCAN domains 5)

Down-regulated or lower (53):
ADSL, AGXT, ARFGEF2, ARIH1, ATP6V0A2, BMP10, C19orf53, C1orf35, CDCA4, CHKA, CLDN15, CLEC11A, CLEC7A, COPB2, CXCR4, CYP51A1, DLEC1, DNAH17, DTNA, EFNB2, EIF3B, EIF4ENIF1, EIF5A, EPOR, EPS8,
EPS8L2, GLUL, HAVCR1, HNRNPL, ID3, IGFBP1, IL13RA1, ITGA5, ITGA6, ITGB3, LOC100499177, LOX, MBNL1, MLNR, NPBWR2, NR2F6, OTOF, PMP22, PMPCA, PNLIPRP2, RADX, RARB, RBMS1, ST3GAL6, TLR4,
ZNF821, ZSWIM1, ZWILCH
